LJP006 HS578T 3H-BMS-387032-0.37
Homo sapiens, Enrichr library LINCS L1000 Chem Pert

Set type: genes differentially expressed after treatment with a drug or compound
Resource: https://clue.io/

Up-regulated or higher (65):
AKR1C1, AKR1C2, ALCAM, ALDH18A1, ARL3, ASAH1, C3, CCL20, CD74, CERS6, CFB, CFH, COL3A1, CRABP2, DNAJC10, EFEMP1, EIF5A, FBLN1, FKBP14, GDE1, HP, IDS, IFITM3, IGFBP2, ITGA6,
LAMP3, LANCL1, LCN2, LPL, LTBP3, MAOA, ME2, MMD, MMP9, MOCOS, MSRB2, MX2, NBL1, OSBPL10, PAM, PAPSS1, PCOLCE, PIEZO2, POSTN, PRAME, PRKCQ, RABGAP1L, RARRES2, S100A2, SCD,
SCNN1A, SEMA3A, SEMA3C, SERPINF1, SLC1A4, SLC39A6, SLC39A8, SYNGR2, TGM2, TNFSF10, TPGS2, TUSC3, UROS, WASF1, WIF1

Down-regulated or lower (136):
- ADM (adrenomedullin)
- ADO (2-aminoethanethiol dioxygenase)
- AKAP12 (A-kinase anchoring protein 12)
- AMOTL2 (angiomotin like 2)
- ARC (activity regulated cytoskeleton associated protein)
- ARID5B (AT-rich interaction domain 5B)
- AURKA (aurora kinase A)
- BAMBI (BMP and activin membrane bound inhibitor)
- BTG1 (BTG anti-proliferation factor 1)
- CA2 (carbonic anhydrase 2)
- CBR3 (carbonyl reductase 3)
- CCN1 (cellular communication network factor 1)
- CCNE2 (cyclin E2)
- CCNF (cyclin F)
- CCNL1 (cyclin L1)
- CDC25A (cell division cycle 25A)
- CDC42EP4 (CDC42 effector protein 4)
- CDCA4 (cell division cycle associated 4)
- CDKN1B (cyclin dependent kinase inhibitor 1B)
- CDKN2AIP (CDKN2A interacting protein)
- CEBPB (CCAAT enhancer binding protein beta)
- CEBPD (CCAAT enhancer binding protein delta)
- CHD1 (chromodomain helicase DNA binding protein 1)
- CHIC2 (cysteine rich hydrophobic domain 2)
- CITED2 (Cbp/p300 interacting transactivator with ED-rich tail 2)
- CXCR4 (C-X-C motif chemokine receptor 4)
- DDAH1 (dimethylarginine dimethylaminohydrolase 1)
- DDIT4 (DNA damage inducible transcript 4)
- DEPP1 (DEPP autophagy regulator 1)
- DKK1 (dickkopf Wnt signaling pathway inhibitor 1)
- DLX2 (distal-less homeobox 2)
- DNAJB1 (DnaJ heat shock protein family (Hsp40) member B1)
- DSP (desmoplakin)
- DUSP1 (dual specificity phosphatase 1)
- DUSP5 (dual specificity phosphatase 5)
- DUSP6 (dual specificity phosphatase 6)
- E2F3 (E2F transcription factor 3)
- E2F8 (E2F transcription factor 8)
- EDN1 (endothelin 1)
- EGR2 (early growth response 2)
- EGR3 (early growth response 3)
- EIF4A1 (eukaryotic translation initiation factor 4A1)
- EIF5 (eukaryotic translation initiation factor 5)
- ETS2 (ETS proto-oncogene 2, transcription factor)
- FBXO5 (F-box protein 5)
- FEM1B (fem-1 homolog B)
- FOSL1 (FOS like 1, AP-1 transcription factor subunit)
- FOSL2 (FOS like 2, AP-1 transcription factor subunit)
- FOXD1 (forkhead box D1)
- FOXG1 (forkhead box G1)
- GABRP (gamma-aminobutyric acid type A receptor subunit pi)
- GADD45A (growth arrest and DNA damage inducible alpha)
- GADD45B (growth arrest and DNA damage inducible beta)
- GATA2 (GATA binding protein 2)
- GATA6 (GATA binding protein 6)
- GBP1 (guanylate binding protein 1)
- GEM (GTP binding protein overexpressed in skeletal muscle)
- H2AX (H2A.X variant histone)
- HILPDA (hypoxia inducible lipid droplet associated)
- HMOX1 (heme oxygenase 1)
- HNRNPA1 (heterogeneous nuclear ribonucleoprotein A1)
- HOXA10 (homeobox A10)
- HOXA5 (homeobox A5)
- HSPA1A (heat shock protein family A (Hsp70) member 1A)
- HSPA6 (heat shock protein family A (Hsp70) member 6)
- ID2 (inhibitor of DNA binding 2)
- ID4 (inhibitor of DNA binding 4)
- IER2 (immediate early response 2)
- IER3 (immediate early response 3)
- IER5 (immediate early response 5)
- ING3 (inhibitor of growth family member 3)
- INSIG1 (insulin induced gene 1)
- JMJD6 (jumonji domain containing 6, arginine demethylase and lysine hydroxylase)
- JUN (Jun proto-oncogene, AP-1 transcription factor subunit)
- JUNB (JunB proto-oncogene, AP-1 transcription factor subunit)
- KBTBD2 (kelch repeat and BTB domain containing 2)
- KDM3A (lysine demethylase 3A)
- KEAP1 (kelch like ECH associated protein 1)
- KLF6 (KLF transcription factor 6)
- KLHL21 (kelch like family member 21)
- KLHL9 (kelch like family member 9)
- KRT15 (keratin 15)
- KRT6B (keratin 6B)
- LDLR (low density lipoprotein receptor)
- LHX2 (LIM homeobox 2)
- MAFB (MAF bZIP transcription factor B)
- MAFF (MAF bZIP transcription factor F)
- MAT2A (methionine adenosyltransferase 2A)
- MCL1 (MCL1 apoptosis regulator, BCL2 family member)
- MED17 (mediator complex subunit 17)
- MYBL1 (MYB proto-oncogene like 1)
- MYC (MYC proto-oncogene, bHLH transcription factor)
- NFIL3 (nuclear factor, interleukin 3 regulated)
- NFKBIA (NFKB inhibitor alpha)
- NOP56 (NOP56 ribonucleoprotein)
- NPY1R (neuropeptide Y receptor Y1)
- NRN1 (neuritin 1)
- NUP153 (nucleoporin 153)
- OSR2 (odd-skipped related transciption factor 2)
- PDGFA (platelet derived growth factor subunit A)
- POLR1C (RNA polymerase I and III subunit C)
- PPM1D (protein phosphatase, Mg2+/Mn2+ dependent 1D)
- PTX3 (pentraxin 3)
- PUF60 (poly(U) binding splicing factor 60)
- RBM15 (RNA binding motif protein 15)
- RLF (RLF zinc finger)
- RPP38 (ribonuclease P/MRP subunit p38)
- RRS1 (regulator of ribosome synthesis 1)
- RYBP (RING1 and YY1 binding protein)
- SAP30 (Sin3A associated protein 30)
- SERPINB2 (serpin family B member 2)
- SGK1 (serum/glucocorticoid regulated kinase 1)
- SLC38A2 (solute carrier family 38 member 2)
- SLC5A3 (solute carrier family 5 member 3)
- SMAD3 (SMAD family member 3)
- SOCS6 (suppressor of cytokine signaling 6)
- SOX4 (SRY-box transcription factor 4)
- SOX9 (SRY-box transcription factor 9)
- SPEN (spen family transcriptional repressor)
- SRSF7 (serine and arginine rich splicing factor 7)
- SUV39H1 (SUV39H1 histone lysine methyltransferase)
- TAF1D (TATA-box binding protein associated factor, RNA polymerase I subunit D)
- TBX3 (T-box transcription factor 3)
- TENT5A (terminal nucleotidyltransferase 5A)
- TFAP2A (transcription factor AP-2 alpha)
- TFAP2C (transcription factor AP-2 gamma)
- TGIF1 (TGFB induced factor homeobox 1)
- TIPARP (TCDD inducible poly(ADP-ribose) polymerase)
- TLR4 (toll like receptor 4)
- TSC22D2 (TSC22 domain family member 2)
- VEGFA (vascular endothelial growth factor A)
- WEE1 (WEE1 G2 checkpoint kinase)
- WSB1 (WD repeat and SOCS box containing 1)
- XBP1 (X-box binding protein 1)
- ZFP36 (ZFP36 zinc finger CCCH-type)
- ZFP36L2 (ZFP36 like 2 zinc finger CCCH-type)
